Organism: Homo sapiens
Source: Harmonizome dataset CM4AI KOLF21J CRISPRi Gene Perturbation Atlas
Set type: gene perturbation
Association: gene-gene perturbation associations by differential expression of gene A following perturbation of gene B
Measurement: gene expression by RNA-seq

Increased expression (251):
KLHL35, LYST, HES7, HES3, CNTNAP4, OSGIN1, KRT24, TRPC6, C8orf48, FCGBP, TINCR, CDKN2D, LRRC55, PTGES, SLC26A4, GPR6, PIGA, SIX1, HMGCLL1, IL4I1, CFAP70, CSRP1, MYO7A, ASB15, SLC6A1,
PROKR1, AKAP14, RCSD1, KCNJ8, NLRP10, GMFG, ZNF610, OR2AJ1, TNS4, LCN12, RGPD1, CPB2, MEIKIN, DPPA3, TMEM82, HIPK4, OXTR, NCKAP1L, KCNJ4, CACNA1A, HSD3B7, ASB16, ASB10, PALD1, TGFB3,
KCNRG, SLC9C2, THRSP, RAPSN, BAAT, BRICD5, SPMAP2L, SLC2A2, TMPRSS5, PROX2, ACSL5, PPP1R17, MASP2, PIRT, ZNF609, WNT16, TSPAN8, KCND1, KL, POM121L2, RHCE, TEX53, CFAP299, ERFE, CBLIF,
PALS1, PLAAT4, TENT5C, SMIM38, SEPTIN4, STING1, ZNF70, GPR34, COX8C, SHC4, CLEC3A, CHRD, TNFRSF18, LOC124900192, CCDC17, ARL5C, RHOXF2, PRB4, COX7A1, LOC390937, DDX47, PVRIG, GAPDHS, IL31RA, FRK,
IL1R1, CCDC121, SLC9A3, DYM, REC114, TLR6, TLR1, DMBX1, OR2A12, MSX1, CBLN3, ZNF90, PAG1, KLF4, SLC32A1, GOLGA6A, HPD, TDRD12, OSM, CPA2, CCDC27, DRD2, C2CD4C, P2RY13, CDHR4,
CDHR5, ZP2, NGB, ZNF365, PCDHGB2, CTF1, ABCG8, ERICH4, CST1, SV2C, KLHL6, ANKRD65, ALOXE3, VWA3B, BCO1, RAB27B, OR13G1, ERVV-1, KCNA3, ARHGAP44, MEPE, GJC2, UPK1A, RAD9B, CFP,
CFI, SDS, DLX3, DNTT, P2RX3, SIAH3, SFRP4, EGR2, CASQ1, FANK1, LY96, ZGLP1, AMN, MORN5, CHST5, CYP2B6, RAX, EIF3CL, FOXO4, LY6G5C, TSKS, FGF4, CAMK1G, ZBED6, ASAH2,
LCP1, BTBD16, SPINT4, ZFP36, CD22, KRTAP13-4, NLRP6, NKPD1, POU5F2, MEIG1, SPNS3, FRMPD2, APOL1, MIXL1, SERTM1, GREM1, SPN, CDCP2, SFN, CMPK2, RAMP1, LGALS4, MGAT2, NUP43, KCNH3,
SLC5A5, HHIPL2, MMP20, PRR22, GGT1, JAGN1, ETS2, NIBAN3, PROM2, SLC22A4, DHRS7B, TES, CLCN6, INSL3, CHCHD2, SERTAD2, GRAMD2B, PLXDC2, LSM11, RTF1, COBL, CLASP1, ST6GAL1, GULP1, PCDHB16,
FOSL2, B3GAT1, GPR157, OGDHL, FBXO24, EIF2AK2, RBFOX2, RHOBTB1, MYH10, PUM2, SGSM3, CTNNA1, GTF2F2, PHIP, RMC1, ATP8A1, MKLN1, TMTC1, BET1L, CPS1, SPRY3, OGFR, LRRN2, AKAP10, PDCD10,
CTDSPL

Decreased expression (118):
- ODAD4 (outer dynein arm docking complex subunit 4)
- SHTN1 (shootin 1)
- SIRT5 (sirtuin 5)
- IL17RA (interleukin 17 receptor A)
- MYBPC2 (myosin binding protein C2)
- BTLA (B and T lymphocyte associated)
- CELF1 (CUGBP Elav-like family member 1)
- SEMA6D (semaphorin 6D)
- PDE6G (phosphodiesterase 6G)
- FSCN3 (fascin actin-bundling protein 3)
- SAXO4 (stabilizer of axonemal microtubules 4)
- PFN1 (profilin 1)
- ZNF165 (zinc finger protein 165)
- VWC2L (von Willebrand factor C domain containing 2 like)
- CCR10 (C-C motif chemokine receptor 10)
- OR52A1 (olfactory receptor family 52 subfamily A member 1)
- ZNF764 (zinc finger protein 764)
- SLC43A1 (solute carrier family 43 member 1)
- C16orf86 (chromosome 16 open reading frame 86)
- C7orf78 (chromosome 7 open reading frame 78)
- GUCA1B (guanylate cyclase activator 1B)
- GPCPD1 (glycerophosphocholine phosphodiesterase 1)
- APOBEC3H (apolipoprotein B mRNA editing enzyme catalytic subunit 3H)
- FKBP4 (FKBP prolyl isomerase 4)
- EIF4B (eukaryotic translation initiation factor 4B)
- ACAP3 (ArfGAP with coiled-coil, ankyrin repeat and PH domains 3)
- HDGFL2 (HDGF like 2)
- ELAPOR1 (endosome-lysosome associated apoptosis and autophagy regulator 1)
- CAVIN3 (caveolae associated protein 3)
- LAMA3 (laminin subunit alpha 3)
- STARD8 (StAR related lipid transfer domain containing 8)
- DDX60L (DExD/H-box 60 like)
- TNFSF13B (TNF superfamily member 13b)
- CD46 (CD46 molecule)
- CALCR (calcitonin receptor)
- PDE1C (phosphodiesterase 1C)
- TMEM179 (transmembrane protein 179)
- EXOC3L2 (exocyst complex component 3 like 2)
- GLIPR1L2 (GLIPR1 like 2)
- KCNK13 (potassium two pore domain channel subfamily K member 13)
- RPL35A (ribosomal protein L35a)
- AMDHD1 (amidohydrolase domain containing 1)
- MT1M (metallothionein 1M)
- FOXH1 (forkhead box H1)
- FITM2 (fat storage inducing transmembrane protein 2)
- SPATA12 (spermatogenesis associated 12)
- DDX4 (DEAD-box helicase 4)
- NAT1 (N-acetyltransferase 1)
- PSORS1C2 (psoriasis susceptibility 1 candidate 2)
- AVIL (advillin)
- CTSV (cathepsin V)
- CDPF1 (cysteine rich DPF motif domain containing 1)
- NANP (N-acetylneuraminic acid phosphatase)
- RPL12 (ribosomal protein L12)
- ZNF530 (zinc finger protein 530)
- FRAT1 (FRAT regulator of Wnt signaling pathway 1)
- ZNF837 (zinc finger protein 837)
- ENTPD7 (ectonucleoside triphosphate diphosphohydrolase 7)
- ZNF540 (zinc finger protein 540)
- C2orf15 (chromosome 2 open reading frame 15)
- MAPK8IP2 (mitogen-activated protein kinase 8 interacting protein 2)
- WFDC10B (WAP four-disulfide core domain 10B)
- PABPC4L (poly(A) binding protein cytoplasmic 4 like)
- GAL3ST4 (galactose-3-O-sulfotransferase 4)
- NUTM2E (NUT family member 2E)
- ALDH9A1 (aldehyde dehydrogenase 9 family member A1)
- UBB (ubiquitin B)
- RSU1 (Ras suppressor protein 1)
- RP9 (RP9 pre-mRNA splicing factor)
- MRAP2 (melanocortin 2 receptor accessory protein 2)
- JKAMP (JNK1/MAPK8 associated membrane protein)
- RPS2 (ribosomal protein S2)
- MDK (midkine)
- STOML2 (stomatin like 2)
- CCT8 (chaperonin containing TCP1 subunit 8)
- ENGASE (endo-beta-N-acetylglucosaminidase)
- HCFC1 (host cell factor C1)
- ZC2HC1A (zinc finger C2HC-type containing 1A)
- ADCYAP1R1 (ADCYAP receptor type I)
- KCNH7 (potassium voltage-gated channel subfamily H member 7)
- PLPPR3 (phospholipid phosphatase related 3)
- PSME2 (proteasome activator subunit 2)
- PLOD2 (procollagen-lysine,2-oxoglutarate 5-dioxygenase 2)
- UQCRFS1 (ubiquinol-cytochrome c reductase, Rieske iron-sulfur polypeptide 1)
- THAP11 (THAP domain containing 11)
- SNRPD3 (small nuclear ribonucleoprotein D3 polypeptide)
- SLC41A2 (solute carrier family 41 member 2)
- GATC (glutamyl-tRNA amidotransferase subunit C)
- GOLGA1 (golgin A1)
- RAB3IL1 (RAB3A interacting protein like 1)
- NFIC (nuclear factor I C)
- LRTM1 (leucine rich repeat transmembrane protein 1)
- TIMP4 (TIMP metallopeptidase inhibitor 4)
- NAGA (alpha-N-acetylgalactosaminidase)
- SHANK3 (SH3 and multiple ankyrin repeat domains 3)
- ARPC1B (actin related protein 2/3 complex subunit 1B)
- TSPAN10 (tetraspanin 10)
- FAM78B (family with sequence similarity 78 member B)
- ADCY10 (adenylate cyclase 10)
- GPATCH11 (G-patch domain containing 11)
- RPL17 (ribosomal protein L17)
- TRIP4 (thyroid hormone receptor interactor 4)
- OBSL1 (obscurin like cytoskeletal adaptor 1)
- C1RL (complement C1r subcomponent like)
- ATP5F1B (ATP synthase F1 subunit beta)
- GNGT1 (G protein subunit gamma transducin 1)
- RPS3 (ribosomal protein S3)
- AUP1 (AUP1 lipid droplet regulating VLDL assembly factor)
- NME2 (NME/NM23 nucleoside diphosphate kinase 2)
- PROSER1 (proline and serine rich 1)
- TCEAL9 (transcription elongation factor A like 9)
- SF3B5 (splicing factor 3b subunit 5)
- NUDT5 (nudix hydrolase 5)
- CSE1L (chromosome segregation 1 like)
- FBXW5 (F-box and WD repeat domain containing 5)
- COL25A1 (collagen type XXV alpha 1 chain)
- MYL9 (myosin light chain 9)
- RIMS4 (regulating synaptic membrane exocytosis 4)

Set: SNIP1
Smad nuclear interacting protein 1. This gene encodes a protein that contains a coiled-coil motif and C-terminal forkhead-associated (FHA) domain. The encoded protein functions as a transcriptional coactivator that increases c-Myc activity and inhibits transforming growth factor beta (TGF-beta) and nuclear factor kappa-B (NF-kB) signaling. The encoded protein also regulates the stability of cyclin D1 mRNA, and may play a role in cell proliferation and cancer progression. Mutations in this gene are a cause of psychomotor retardation, epilepsy, and craniofacial dysmorphism (PMRED). [provided by RefSeq, Mar 2012] (NCBI Entrez Gene Database, 79753)
